Set: BRAF KNOCKDOWN HUMAN GSE5481 SAMPLE 1962
Species: Homo sapiens
Database: KEA3, kinase perturbations GEO library
Content: genes that change after a single kinase is perturbed (GEO study)

Genes (359):
AAMP, ABCA2, ACBD4, ACLY, ADAM19, ADPRS, AGXT, AHCY, ALDH1A3, ALDOA, ANGPTL4, ANKRD16, ANKRD39, AP1S1, AR, ARF1, ARFRP1, ARHGDIA, ARPC1B, ARPC2, ARPC5, ASF1B, ATAD3A, ATOX1, ATP5F1B,
ATP5MC1, ATP5MC3, B3GNT1, BAD, BAIAP2L1, BAK1, BHMT, BICD2, BIRC5, C3orf18, CA12, CAMKK2, CAP1, CARHSP1, CCL20, CCND1, CCT3, CDC42EP2, CDCA4, CDCA8, CDH8, CDK4, CDKN2D, CDKN3, CEBPB,
CENPB, CHCHD2, CHST2, CKLF, CKS1B, CLIC1, COPS6, COX6B1, CPLX2, CPN1, CPT1C, CSF2RA, CSNK1D, CSRP3, CTSL, DAB2IP, DDIT4, DEFB123, DGKZ, DHPS, DHRS1, DPT, DRAP1, DTYMK, DUSP4,
DUSP6, EBNA1BP2, EBP, ECM2, EEF2, EHD1, EIF4EBP1, EIF5, ELF4, EMILIN2, ENO1, ENO3, ENTPD2, ERCC5, ETV4, ETV5, EXOSC7, F2RL3, FABP6, FABP7, FASTKD4, FCGR3A, FDFT1, FDPS, FEN1,
FOXC1, FOXJ1, FUT6, FXR2, FXYD3, GABRB1, GAGE10, GALE, GALNT13, GARS1, GDF15, GDF3, GINS2, GJB1, GLRX, GNB5, GPI, GPR84, GRIN2C, GZMK, H1-2, H1-3, H4C2, H4C3, HCRT,
HDGF, HMGA1, HOXB2, HOXB7, HSP90AB1, HTATSF1, HTR4, HYOU1, IER3, IFNGR2, IFRD2, IGFBP2, IGFBP3, IGSF8, IGSF9B, IL17C, IL1B, IL27RA, IMPA2, INSL3, ITGA3, ITGB3, ITGB5, KCNK6, KCNN4,
KHSRP, KIF2C, KLHL22, KRTAP19-1, LAPTM5, LDLR, LIF, LMNA, LOC642441, LOXL4, LRP8, LRRC59, LSM2, LTF, MAFF, MAGED2, MCM3, MCM4, MCM7, MDH2, MECR, MMP1, MMP14, MPZL1, MRPL21,
MRPL28, MRPL38, MT1F, MT1G, MT1H, MT1M, MT1X, MT2A, MTHFD2, MTIF2, MYL7, MYO1D, MYORG, NBL1, NDFIP2, NDUFA7, NDUFB8, NDUFB9, NDUFS3, NELL1, NINJ1, NONO, NPLOC4, NT5DC2, NTHL1,
NUDC, NUP93, OAZ1, OAZ2, PA2G4, PACSIN2, PANK1, PCDH18, PCOLCE, PDE3B, PDK4, PDXP, PES1, PFDN6, PFKFB3, PFKP, PFN1, PGCKA1, PGM1, PHB1, PHC2, PIGW, PIMREG, PLAUR, PLEKHG6,
PLK1, PLP2, POLR2F, POMT1, PON3, PPIA, PPP2R5D, PRDM4, PRDX6, PRMT1, PRPF19, PRRX1, PSMA3-AS1, PSMB4, PSMC3, PSME2, PTBP1, PTCRA, PTK2B, PTPA, PTTG1, PXN, PYGB, R3HCC1, RAB17,
RAB34, RAB38, RAB8A, RACK1, RAD51AP1, RBM3, RNASEH2A, RNF182, RNF41, RNH1, ROPN1L, RPA2, RPL12, RPS15A, RPS16, RPS26, RPS6KA1, RPS7, RPS8, RRM2, RTN3, RXRG, S100A13, S100A4, S100A6,
SAA1, SAA2, SAMD11, SDC3, SELENBP1, SERPINA3, SERPINB7, SERPINE2, SF3B2, SF3B4, SFRP1, SH2D4A, SH3BP5, SH3KBP1, SLAMF7, SLC12A4, SLC16A3, SLC17A2, SLC25A5, SLC35C1, SLC43A3, SLC5A6, SLC67A1-AS, SLCO4A1, SMAD7,
SNED1, SNHG28, SNRPC, SNRPF, SON, SOX11, SPRR2A, SPRR3, SPTLC1, SRPRB, SSX1, SSX4, ST3GAL4, ST3GAL5, STK10, STK16, SUCLG1, SYMPK, TBX3, TFB1M, TGFA, THOC3, TIMELESS, TIMM10, TIMP3,
TM4SF1, TM4SF19, TM7SF3, TMEM106C, TNFRSF21, TPI1, TPX2, TRIB2, TRIM62, TROAP, TRPC3, TRPV4, TSHZ1, TUBB, TUBG1, TUBGCP2, TWIST1, TYMS, TYW2, UBE2I, UBE2T, UGT2B4, UQCRC1, UTP4, VDAC2,
VIM, WIZ, YKT6, YWHAZ, ZNF260, ZNF41, ZNF526, ZNF653, ZNF689
